Set: Citalopram (hydrobromide)_HepG2/C3A
Species: Homo sapiens
Database: Harmonizome dataset Tahoe Therapeutics Tahoe 100M Perturbation Atlas
Description: Citalopram (hydrobromide) perturbation in HepG2/C3A cell line (Tahoe Therapeutics)
Set type: drug perturbation
Association: gene-drug perturbation associations by differential expression of gene following drug perturbation
Measurement: gene expression by RNA-seq

Increased expression (100):
DSPP, TF, FN1, SERPINA1, RACK1, ERRFI1, GPAM, VEGFA, C3, RALGAPA2, PEG3, IGF2, MATN3, SERPINE1, EEF2, PTPRM, NEDD9, TNS1, A2M, NEDD4L, ITPR2, RPL3, CRY1, ATP1A4, CCNL1,
GPC6, DDIT4, FGA, TNFAIP3, PABPC1, SF3B1, SORL1, FGG, PCM1, ROBO1, DDOST, RAB11FIP3, FHIP1A, PSME4, SCARB1, SERPINF1, HGD, ESYT2, PTPN12, RSRC2, AFDN, MYO1B, TPST1, VPS54, SEPTIN9,
INSIG2, PPP1R15A, CHKA, TGOLN2, AHSG, ORM1, FGL1, FTH1, OSBPL9, CENPF, RPS15A, CNOT6L, MKI67, NPTN, PLEC, WDR43, ZMIZ1, SERF2, U2SURP, TNKS2, SYN3, RNASE3, TBL1X, MTUS1, HPN,
TMBIM6, ITIH5, NCKAP1, KLF10, PBX2, SORT1, STC2, FKBP5, CD109, USP9X, LDLRAD4, SNX13, CEP250, KDM7A, SEC24C, SRRM1, RBM33, SCN9A, WWC1, ARHGAP26, STT3A, CLMN, RSBN1L, FOXN3, KIF5B

Decreased expression (100):
- GAPDH (glyceraldehyde-3-phosphate dehydrogenase)
- ENO1 (enolase 1)
- ITGA2 (integrin subunit alpha 2)
- RPS27A (ribosomal protein S27a)
- HSP90B1 (heat shock protein 90 beta family member 1)
- UBC (ubiquitin C)
- GPC3 (glypican 3)
- AKAP12 (A-kinase anchoring protein 12)
- ASPH (aspartate beta-hydroxylase)
- RPS24 (ribosomal protein S24)
- TPT1 (tumor protein, translationally-controlled 1)
- HSPA5 (heat shock protein family A (Hsp70) member 5)
- TMSB10 (thymosin beta 10)
- SVIL (supervillin)
- SLC38A2 (solute carrier family 38 member 2)
- RPS8 (ribosomal protein S8)
- HSP90AB1 (heat shock protein 90 alpha family class B member 1)
- TM4SF1 (transmembrane 4 L six family member 1)
- DCBLD2 (discoidin, CUB and LCCL domain containing 2)
- MT2A (metallothionein 2A)
- SAMD4A (sterile alpha motif domain containing 4A)
- IGFBP1 (insulin like growth factor binding protein 1)
- RPL37A (ribosomal protein L37a)
- RPS6 (ribosomal protein S6)
- RPLP1 (ribosomal protein lateral stalk subunit P1)
- RPL23 (ribosomal protein L23)
- SDC4 (syndecan 4)
- NAP1L1 (nucleosome assembly protein 1 like 1)
- RPS12 (ribosomal protein S12)
- FRMD5 (FERM domain containing 5)
- GBE1 (1,4-alpha-glucan branching enzyme 1)
- SERPINA3 (serpin family A member 3)
- TIMP1 (TIMP metallopeptidase inhibitor 1)
- KRT8 (keratin 8)
- ELL2 (elongation factor for RNA polymerase II 2)
- APOA2 (apolipoprotein A2)
- STAU1 (staufen double-stranded RNA binding protein 1)
- MARCKS (myristoylated alanine rich protein kinase C substrate)
- RPS21 (ribosomal protein S21)
- RPL34 (ribosomal protein L34)
- RPLP2 (ribosomal protein lateral stalk subunit P2)
- ZBTB20 (zinc finger and BTB domain containing 20)
- NPM1 (nucleophosmin 1)
- SCD (stearoyl-CoA desaturase)
- RPL9 (ribosomal protein L9)
- ATP1B1 (ATPase Na+/K+ transporting subunit beta 1)
- HMGA1 (high mobility group AT-hook 1)
- PTMA (prothymosin alpha)
- RPS19 (ribosomal protein S19)
- AHNAK (AHNAK nucleoprotein)
- PLOD2 (procollagen-lysine,2-oxoglutarate 5-dioxygenase 2)
- RPS29 (ribosomal protein S29)
- RPL38 (ribosomal protein L38)
- RPS13 (ribosomal protein S13)
- APOB (apolipoprotein B)
- ATXN1 (ataxin 1)
- STAT1 (signal transducer and activator of transcription 1)
- LRRTM4 (leucine rich repeat transmembrane neuronal 4)
- CTNNA1 (catenin alpha 1)
- PDGFB (platelet derived growth factor subunit B)
- RPL5 (ribosomal protein L5)
- JUN (Jun proto-oncogene, AP-1 transcription factor subunit)
- RPL12 (ribosomal protein L12)
- LDHA (lactate dehydrogenase A)
- CANX (calnexin)
- RPS25 (ribosomal protein S25)
- EIF4A1 (eukaryotic translation initiation factor 4A1)
- FAM107B (family with sequence similarity 107 member B)
- EHBP1 (EH domain binding protein 1)
- APOE (apolipoprotein E)
- ACTG1 (actin gamma 1)
- ZMYND8 (zinc finger MYND-type containing 8)
- RPL31 (ribosomal protein L31)
- PKM (pyruvate kinase M1/2)
- FLNB (filamin B)
- DSCAM (DS cell adhesion molecule)
- CCL20 (C-C motif chemokine ligand 20)
- ZFAND3 (zinc finger AN1-type containing 3)
- RPS23 (ribosomal protein S23)
- MRTFA (myocardin related transcription factor A)
- FOXP1 (forkhead box P1)
- LOC112694756 (uncharaterized LOC112694756)
- RPS5 (ribosomal protein S5)
- FTL (ferritin light chain)
- CEMIP2 (cell migration inducing hyaluronidase 2)
- ANKRD12 (ankyrin repeat domain 12)
- EIF2AK2 (eukaryotic translation initiation factor 2 alpha kinase 2)
- KDM3A (lysine demethylase 3A)
- DHRS3 (dehydrogenase/reductase 3)
- PGK1 (phosphoglycerate kinase 1)
- RIGI (RNA sensor RIG-I)
- ANO6 (anoctamin 6)
- RPLP0 (ribosomal protein lateral stalk subunit P0)
- RPS3 (ribosomal protein S3)
- SPATS2L (spermatogenesis associated serine rich 2 like)
- PLIN2 (perilipin 2)
- MAP1B (microtubule associated protein 1B)
- MAGI2 (membrane associated guanylate kinase, WW and PDZ domain containing 2)
- ARPC2 (actin related protein 2/3 complex subunit 2)
- PDIA3 (protein disulfide isomerase family A member 3)
